CPC005 HT29 24H-wortmannin-10.0
Homo sapiens, Enrichr library LINCS L1000 Chem Pert

Set type: genes differentially expressed after treatment with a drug or compound
Resource: https://clue.io/

Up-regulated or higher (85):
- QPCTL (glutaminyl-peptide cyclotransferase like)
- TRIM2 (tripartite motif containing 2)
- FAM135A (family with sequence similarity 135 member A)
- AGER (advanced glycosylation end-product specific receptor)
- GZMH (granzyme H)
- HEXB (hexosaminidase subunit beta)
- APOOL (apolipoprotein O like)
- EPRS1 (glutamyl-prolyl-tRNA synthetase 1)
- MEIS3P1 (Meis homeobox 3 pseudogene 1)
- DGCR8 (DGCR8 microprocessor complex subunit)
- CEP85 (centrosomal protein 85)
- ITGB4 (integrin subunit beta 4)
- EDA (ectodysplasin A)
- CLASP2 (cytoplasmic linker associated protein 2)
- APOE (apolipoprotein E)
- NOP14-AS1 (NOP14 antisense RNA 1)
- AIRIM (AFG2 interacting ribosome maturation factor)
- ARMC6 (armadillo repeat containing 6)
- TIMCC (TIM double twin CX3C motif chaperone)
- CCDC92 (coiled-coil domain containing 92)
- FRS2 (fibroblast growth factor receptor substrate 2)
- AKAP13 (A-kinase anchoring protein 13)
- CACNB2 (calcium voltage-gated channel auxiliary subunit beta 2)
- ALDH7A1 (aldehyde dehydrogenase 7 family member A1)
- LHCGR (luteinizing hormone/choriogonadotropin receptor)
- ALDH1L1 (aldehyde dehydrogenase 1 family member L1)
- MPC2 (mitochondrial pyruvate carrier 2)
- ZWINT (ZW10 interacting kinetochore protein)
- ASF1B (anti-silencing function 1B histone chaperone)
- GHR (growth hormone receptor)
- SOS2 (SOS Ras/Rho guanine nucleotide exchange factor 2)
- CPD (carboxypeptidase D)
- AOX1 (aldehyde oxidase 1)
- PCLAF (PCNA clamp associated factor)
- PHKA1 (phosphorylase kinase regulatory subunit alpha 1)
- CASP6 (caspase 6)
- NBR1 (NBR1 autophagy cargo receptor)
- ADAM17 (ADAM metallopeptidase domain 17)
- KDSR (3-ketodihydrosphingosine reductase)
- STAC (SH3 and cysteine rich domain)
- CCNI (cyclin I)
- BTF3P11 (basic transcription factor 3 pseudogene 11)
- NCR3 (natural cytotoxicity triggering receptor 3)
- ZNF813 (zinc finger protein 813)
- CHN1 (chimerin 1)
- KRT10 (keratin 10)
- ALG8 (ALG8 alpha-1,3-glucosyltransferase)
- MT1G (metallothionein 1G)
- BCL2L13 (BCL2 like 13)
- DPT (dermatopontin)
- ACOX1 (acyl-CoA oxidase 1)
- GTPBP8 (GTP binding protein 8)
- NPRL3 (NPR3 like, GATOR1 complex subunit)
- CYP2E1 (cytochrome P450 family 2 subfamily E member 1)
- TBC1D1 (TBC1 domain family member 1)
- CLEC11A (C-type lectin domain containing 11A)
- DYRK2 (dual specificity tyrosine phosphorylation regulated kinase 2)
- FERMT2 (FERM domain containing kindlin 2)
- KAZN (kazrin, periplakin interacting protein)
- KCND3 (potassium voltage-gated channel subfamily D member 3)
- CTRB2 (chymotrypsinogen B2)
- ZNF10 (zinc finger protein 10)
- DCAF11 (DDB1 and CUL4 associated factor 11)
- TMEM50A (transmembrane protein 50A)
- CD58 (CD58 molecule)
- TCTA (T cell leukemia translocation altered)
- CEP164 (centrosomal protein 164)
- HSPH1 (heat shock protein family H (Hsp110) member 1)
- ATXN2L (ataxin 2 like)
- MTMR7 (myotubularin related protein 7)
- DUSP22 (dual specificity phosphatase 22)
- CNOT1 (CCR4-NOT transcription complex subunit 1)
- ITFG1 (integrin alpha FG-GAP repeat containing 1)
- EP300 (EP300 lysine acetyltransferase)
- PLS1 (plastin 1)
- AP2B1 (adaptor related protein complex 2 subunit beta 1)
- CEP76 (centrosomal protein 76)
- APOC1 (apolipoprotein C1)
- COCH (cochlin)
- CNPPD1 (cyclin Pas1/PHO80 domain containing 1)
- CCDC144A (coiled-coil domain containing 144A)
- MAP2K2 (mitogen-activated protein kinase kinase 2)
- CDK13 (cyclin dependent kinase 13)
- CYP1A2 (cytochrome P450 family 1 subfamily A member 2)
- DGCR6L (DiGeorge syndrome critical region gene 6 like)

Down-regulated or lower (75):
- ARHGDIB (Rho GDP dissociation inhibitor beta)
- FGF18 (fibroblast growth factor 18)
- CD86 (CD86 molecule)
- ZNHIT6 (zinc finger HIT-type containing 6)
- DNAJC4 (DnaJ heat shock protein family (Hsp40) member C4)
- FERMT2 (FERM domain containing kindlin 2)
- JMJD6 (jumonji domain containing 6, arginine demethylase and lysine hydroxylase)
- OXCT1 (3-oxoacid CoA-transferase 1)
- EGFR (epidermal growth factor receptor)
- DSCR4 (Down syndrome critical region 4)
- GTF2A1 (general transcription factor IIA subunit 1)
- COL5A1 (collagen type V alpha 1 chain)
- TIMM17B (translocase of inner mitochondrial membrane 17B)
- MYL9 (myosin light chain 9)
- ZNF783 (zinc finger protein 783)
- HNRNPC (heterogeneous nuclear ribonucleoprotein C)
- GUCA2B (guanylate cyclase activator 2B)
- DAXX (death domain associated protein)
- ZNF79 (zinc finger protein 79)
- BTN3A1 (butyrophilin subfamily 3 member A1)
- IFNA2 (interferon alpha 2)
- CCND3 (cyclin D3)
- ANKRD36BP2 (ankyrin repeat domain 36B pseudogene 2)
- HROB (homologous recombination factor with OB-fold)
- STAT5B (signal transducer and activator of transcription 5B)
- GMIP (GEM interacting protein)
- ARMC8 (armadillo repeat containing 8)
- ZSCAN18 (zinc finger and SCAN domain containing 18)
- HES1 (hes family bHLH transcription factor 1)
- NOP14-AS1 (NOP14 antisense RNA 1)
- MROH9 (maestro heat like repeat family member 9)
- H2AC8 (H2A clustered histone 8)
- SNCA (synuclein alpha)
- ATP5MJ (ATP synthase membrane subunit j)
- ZNHIT2 (zinc finger HIT-type containing 2)
- FGFR2 (fibroblast growth factor receptor 2)
- PIP4K2B (phosphatidylinositol-5-phosphate 4-kinase type 2 beta)
- ATOX1 (antioxidant 1 copper chaperone)
- NTRK2 (neurotrophic receptor tyrosine kinase 2)
- TFDP1 (transcription factor Dp-1)
- ZNF862 (zinc finger protein 862)
- NENF (neudesin neurotrophic factor)
- PSME2 (proteasome activator subunit 2)
- GPR25 (G protein-coupled receptor 25)
- REX1BD (required for excision 1-B domain containing)
- FRAT2 (FRAT regulator of Wnt signaling pathway 2)
- CASP1 (caspase 1)
- ZNHIT3 (zinc finger HIT-type containing 3)
- CD47 (CD47 molecule)
- CD84 (CD84 molecule)
- YRDC (yrdC N6-threonylcarbamoyltransferase domain containing)
- CNTLN (centlein)
- COL4A6 (collagen type IV alpha 6 chain)
- SLC35F2 (solute carrier family 35 member F2)
- CENPA (centromere protein A)
- SACK1E (scaffolding CK1 anchoring protein E)
- CDH4 (cadherin 4)
- ZNF787 (zinc finger protein 787)
- ZSCAN2 (zinc finger and SCAN domain containing 2)
- ACOT13 (acyl-CoA thioesterase 13)
- GNAS (GNAS complex locus)
- HAMP (hepcidin antimicrobial peptide)
- AMH (anti-Mullerian hormone)
- NGRN (neugrin, neurite outgrowth associated)
- CCNC (cyclin C)
- CHIC2 (cysteine rich hydrophobic domain 2)
- RPN1 (ribophorin I)
- GPATCH3 (G-patch domain containing 3)
- ELMO1 (engulfment and cell motility 1)
- DEGS1 (delta 4-desaturase, sphingolipid 1)
- APAF1 (apoptotic peptidase activating factor 1)
- CIB2 (calcium and integrin binding family member 2)
- CDKL5 (cyclin dependent kinase like 5)
- ASB1 (ankyrin repeat and SOCS box containing 1)
- GAS2 (growth arrest specific 2)
